# Cytarabine-487 mg/kg in Saline-Rat-Bone marrow-5d

Organism: Rattus norvegicus
Source: Enrichr library DrugMatrix
Set type: genes differentially expressed in rat or human cells and tissues after a compound
Resource: https://ntp.niehs.nih.gov/drugmatrix/

Up-regulated or higher (307):
Actl6a, Afg3l2, Akap17a, Alad, Alas2, Als2cl, Ankmy2, Ankrd13c, Anp32e, Ap2m1, Apoe, Arhgap11a, Arl2bp, Asb6, Atad2, Atg12, Atp5mc3, Atp6ap2, Baz1b, Bcas2, Bnip3l, Bola1, Bzw1, Bzw2, C1qbp,
C2, Ca2, Camsap2, Casp2, Ccna2, Ccne1, Cd2bp2, Cdc45, Cdca4, Cdca8, Cdh1, Cdk1, Cdk11bl1, Cdkn2c, Cenpt, Chchd3, Churc1, Cib1, Cisd1, Ckap5, Clic2, Clk3, Cltc, Cnot10, Col1a1,
Col4a1, Copb2, Cops4, Cpeb4, Ctbp1, Cyb5a, Ddi2, Dek, Dhrs11, Dis3l, Dlat, Dlgap5, Dnajc9, Dot1l, Dut, Dynll1, Eif2s1, Eif2s2, Eif3h, Eif5b-ps1, Emb, Emc10, Entpd4, Eri1, Esd,
Espl1, Fads1, Fam111a, Fam117a, Fam120a, Fam174a, Fam98a, Fancd2, Farsb, Fbxo7, Fech, Fen1, Fip1l1, Fn3k, Fth1, Gadd45a, Gars1, Gata1, Gclc, Gins1, Glul, Gpcpd1, Gpsm2, Gripap1, Guk1,
Gypc, H1f0, Haus4, Haus7, Hbs1l, Hdac1, Hemgn, Hipk1, Hk1, Hmbs, Hmgb2, Hmgn1, Hnrnpk, Hnrnpm, Hp1bp3, Hprt1, Hspa8, Hspe1, Ifrd2, Igfbp5, Immt, Incenp, Itpa, Kat2b, Kcnn4,
Kel, Kgd4, Kif15, Kifc1, Klc1, Pnp, Kmt5a, Lgals3bp, Lig1, LOC120102456, LOC685548, LOC685883, Lsm14a, Lsm5, Luc7l2, Lyl1, Lypla2, Lzts2, Mcm4, Mcm5, Mdc1, Memo1, Mfn2, Mier1, Minpp1,
Mki67, Mknk1, Mmp14, Mpst, Mrfap1, Mrpl28, Mrps12, Mrps35, Mta2, Mtarc2, Mthfd2, Mybl2, Ncapd2, Ncaph2, Ncbp1, Ndufa3, Ndufa5, Ndufb8, Nedd4l, Net1, Nfe2, Nipsnap3a, Nme1, Npm1, Npy,
Nsun2, Nup210, Nup93, Nxt1, Ola1, Optn, Orc6, Otud4, Pacc1, Pcbp1, Pck2, Pcna, Pcolce, Pdcd6ip, Pdlim1, Phb2, Plcg1, Pmpca, Ppp1r9b, Prc1, Prdx2, Prkar2a, Prps1, Psma5, Psmc1,
Psmc2, Psmc4, Psmd2, Psmd9, Psme4, Ptpa, Pum3, Rab6a, Racgap1, Rack1, Ran, Rbbp7, Rbis, Rbm10, Rbm17, RBMXRT, Rexo2, Rfc1, Rfc3, RGD1561181, RGD1564906, Rgs12, Rpl10, Rpl10a, Rpl12,
Rpl21, Rpl23, Rpl32, Rpl6, Rps10, Rps15, Rps17, Rps19, Rps20, Rps3a, Rps6, Rps8, Rpsa, Rraga, Rrm1, Rsl1d1, Saal1, Samd9, Sdf4, Sec11a, Selenof, Serbp1, Sf3b2, Sf3b3, Slc30a9,
Slc7a1, Slc7a9, Sltm, Smarcc1, Snrnp27, Snrpel1, Snx3, Snx5, Sod1, Sparc, Srd5a3, Stmn1, Stradb, Sub1, Tap1, Tarbp2, Tardbp, Tceal8, Tcf19, Tcp1, Tfrc, Thoc5, Timm21, Tk1, Tmed9,
Tmem14c, Tmem256, Tnc, Tomm22, Top1, Tpt1, Tsc22d1, Ttyh3, Tuba1b, Tubb4b, Tubb5, Txn1, Uba2, Ube2j2, Ube2l6, Ube2v2, Ubr7, Uqcrh, Urod, Usp14, Usp33, Vdac2, Vdac3, Wapl, Wbp2,
Wscd1, Xpo1, Xpo7, Ybx3, Ypel4, Ywhah, Zmat2

Down-regulated or lower (293):
Arhgdib, Gss, Cyp1a1, Atp1b3, P2rx7, Serp1, Cmtm7, Acta2, Pecr, Hmga2, Mgat3, Akr1a1, Septin9, Ppp1ca, C3, Mgat1, Ybx1, Prf1, Adra2b, Hopx, Cndp1, Mmp9, Cdc25b, Pgk1, Ibsp,
Adora3, Cyp2c22, Myh9, Deaf1, Gmfg, Rai14, Ppp4r3a, Pglyrp1, Smad5, Prpsap2, Git2, Serpina3m, Cox5a, Pgap6, Mpp1, Gsta2, Il16, Isca2, Fmnl1, Ppp1cb, Akap4, Setd1a, Nipsnap1, Numb, Septin1,
Vamp2, Dstn, Or7a38e, Papss1, LOC498277, Tacr1, Atosb, Serpini2, Ccng1, Tmem86a, Dusp14, Chd3, Arpc1b, Capn9, Rhog, Banf1, Vipr1, Taldo1, Cabp7, Cnn2, Ccr5, Pycard, Faap24, Slk, Rapsn,
Pabir1, Psmb10, Slpi, Pip5k1c, Iqgap3, Tprg1l, Dennd4b, Hrk, Pkib, Nlgn2, Limd2, Bach1, Pom121, Cnpy3, S100b, Adam10, Lyz2, Adgre5, Stk10, Dpf1, Ghdc, Rrp7a, Emc6, Plbd1, Mag,
Lrg1, Folr1, Gabarap, Cyp1b1, Lcn2, Ppm1f, Cd37, Bsg, Rnaset2, F5, Glcci1, Asic3, Cd74, Rhoc, Adra1d, Sit1, Anxa1, Grk2, Musk, Gdi2, Pcmtd2, Ube2b, Slc6a18, Dapk1, Nudt21,
Thpol1, Gna15, Abtb2, Chst10, Ptpn18, Sdf2l1, Rassf5, Txnip, Nkg7, Ebf1, S100a4, Cotl1, Tnfsf12, Msrb1, Fcnb, Plat, Myo1g, Arhgap8, Stx1b, Erp29, Vps51, Srsf5, Dhrs1, Kmt2b, Baat,
Coa5, Prg2, Pld2, Chrna1, Hal, Lsp1, Dpp4, Rab4b, Flna, Alox5ap, Usp3, Rabl6, Fbxw11, Prkd3, Padi3, Pgam1, S100a9, Smco4, Hmox1, Pcsk7, Creg1, Jchain, Rgr, Tmcc2, Syk,
Vim, Sert1, Slc14a1, Gpsm3, Gatad2b, Exoc3l4, Capn15, Ap1s2, Gldc, Pitpnm1, Nptxr, Srgn, Tat, Bloc1s2, Isca1, Cnp, Katnbl1, Ppp1r18, Rasa3, Tpm4, Prelid1, Plac8, Ceacam1, Coxfa4l3, Glod5,
Cxxc5, Pth2r, Khk, Rsad2, Map2k5, Ywhag, Cpne3, Bpgm, Adora1, Dohh, Wipf1, Fcna, Sptbn1, Dusp2, Smim14, Foxa3, Slc4a1, Nrbp1, Ptpn7, Abhd14b, Atp5mc2, Tnf, Tpsb2, Arap1, Inhbe,
Mov10, Lrba, Mob1a, Rnf10, Efnb3, Slc7a7, Arhgap45, Laptm5, Snw1, P2rx2, Cd320, P4hb, Ccl6, Grik5, Capg, Ostf1, Pik3cd, Adra1b, Jkamp, Hp, Lgals3, Pkd2, Arl5c, Lcp1, Pklr,
Mcpt1, Grm7, Mbd3, Cd53, Hck, Bst1, Crmp1, Cox14, Otud3, Gda, Hspa5, Sars1, RT1-DMb, Ptp4a3, Atp1a3, Alox15, Vom2r40, Prph, Vsir, Tyrobp, Ypel3, Col9a2, LOC366772, Rps11, Iah1,
Glmp, Lamp1, Pilrb2l2, Scn4a, Hpn, Ctsz, Usp2, Rab27a, Ltb4r, Ncoa3, Map4k2, Kcna2, Rgs19, Orm1, Lage3, Mrps5, Zranb3, Lig4
